Organism: Homo sapiens
Source: Enrichr library L1000 Kinase and GPCR Perturbations
Set type: genes differentially expressed after knockdown, knockout, mutation or overexpression of the named gene
Resource: https://clue.io/

Up-regulated or higher (300):
NAA40, ATG4B, RUNX1, RPS13, PPIEL, IVD, KIAA1661, CEBPE, GPR135, PDZD7, NENF, LGALS13, TBX1, OR7A5, FOXO4, LPCAT4, ZNF3, SLC19A4P, RREB1, ARMH3, TRGV5, N4BP1, RPS18, PIK3C3, RPS4X,
MSI1, ASMT, ASB1, PTPRU, GNRHR, RRAGB, MARK2, MCF2L-AS1, ONECUT1, C5AR2, PCDHA3, CERNA1, SIK2, SYP, ADGRV1, CNOT4, FABP2, SLC28A3, MMS19, TAOK2, HMX1, TTLL4, BBS9, SYT13, PLCH2,
TSPY1, APOL2, CARD10, LY6H, RRH, TRIM62, GAS8-AS1, NFRKB, MAP1A, ZKSCAN5, OR1E1, GCNT4, C13ORF41, MIEF1, ECE2, SIX6, VWA8, INPP5B, MZF1, OR7A10, CASP8, EEF1G, GTPBP1, SP100, RPS15,
GHSR, CLSTN3, MECP2, TBC1D17, SEZ6L, MAPK8IP2, CFAP410, IMPG2, SCRN3, MAP3K13, DHRS12, SIGLEC8, FETUB, DRD4, JAK3, IFT54, KNL1, AAK1, MGAT3, NFE2L2, NIPAL3, KIAA1654, ELL, ESRRA, ATF7,
RPL3, CDK5R1, OR7E19P, BCO1, GHRHR, CHRNB4, NR6A1, MOCS1, KLF17P1, GOLGB1, SCAND2P, UBXN4, SIN3B, MR1, PCLO, SLC34A1, DLG4, MMP27, CIITA, NPY6RP, ELAVL3, GPR162, MYO15A, BTN2A3P, ATOSB,
THRA, TIAM1, LOC100130741, PMS2P4, ZNF224, HELZ, EFNB1, PCDHA6, RNF8, TMEM238L, CHRNB3, IL17A, TTTY2, GABARAPL3, PCDHA2, FFAR3, SUPT7L, GRIK1, SEMA3D, TNFRSF4, C2CD2L, DLGAP2, DGCR8, OFD1, SLC29A3,
KCNH6, ATXN2, RRN3P1, ARL2BP, PPIA, PCDHGA9, BAZ2A, F2RL3, ANKRD36BP2, ZNF576, CNTNAP3B, CRYGB, AMN, ZNF211, KLHL20, NEUROD4, KATNIP, SDHD, MAU2, PCBP3, PHTF1, ZNF512B, ZFAND3, OR3A2, FBXW10B,
CHD9, RBM26, GH2, KCNG2, CSNK1G1, ZNF155, OR2W1, LINC02249, TRBC2, DNAH9, EEF1A1, TRIM15, PGK2, VPS11, EXOC7, RHO, BEND5, RANBP3, SLC18A3, SCN9A, KLHL18, SLC4A5, DST, PPARD, ZNF444,
FOXC2, OR7E24, STK38, CADM4, CRYBB2P1, CNPY4, AP3B2, PURG, LOC100130354, CRYBA2, ZBTB22, TBKBP1, ZNF79, ZNF446, TNPO2, MAPK4, ARSD, PDCD11, RING1, DNAJC4, TSPAN2, LOC100507164, IFNA16, HOXA11, DPP3,
EPO, OGFOD1, EYA3, FOXB1, PDE12, MLNR, WDR77, DOC2B, OR2H1, PFKFB2, TBX6, POFUT2, ZNF202, TCL6, GPR45, CFAP70, PCDH11X, LIM2, IQSEC2, TAPT1, CELF3, PSD, DDO, LMF2, PDE6H,
PCNX2, DDX42, SLC25A28, PLA2R1, MAPK11, GTPBP10, CACNA1G, TBC1D30, BPESC1, LFNG, DGKG, EXOSC1, THPO, PRO2012, CACNA1C, ARL4D, STXBP5L, AANAT, CSF2, ZNF287, SPTBN4, KRTAP5-9, AHDC1, RPL7A, NEK1,
EMC1, GLCE, LOC100131532, MKRN3, SDK2, GPR25, TUBB7P, RPS28, IGSF9B, PPARA, OSBPL7, GDNF, RIC8A, ZBTB7A, HERC2, GIGYF2, MYF5, CPN2, INO80B, ABCA11P, EGF, EPS15L1, DCC, SYNJ1, MC1R

Down-regulated or lower (300):
ABCB8, ADAMTS13, ADM2, ADPRH, ADRA1B, AGRP, AIRE, AKAP3, ARHGAP11A, ARHGEF11, ARNT, ARR3, ASPM, ATAD5, ATG10, ATP6V1D, AURKA, BIRC5, BMP8B, BORA, BRCA1, BRCA2, BRF1, BTG4, BUB1,
C6orf15, CACNA1I, CACNB1, CACNG1, CAMKK2, CATSPERG, CCDC33, CCDC85B, CCHCR1, CCIN, CCNF, CCNK, CDC25C, CDCA3, CDCA8, CDH18, CDKL5, CDKN2A-AS1, CEACAM3, CEBPB, CENPA, CENPF, CENPI, CENPM, CENPO,
CEP250, CHAF1A, CINP, CLTA, COQ7, COTL1, CRYBB3, CRYGA, CTRC, DBF4B, DCAF15, DDX28, DEPDC1, DKFZP434A062, DOCK5, DOK3, DUS2, DYRK1A, E2F1, EFR3B, ELP6, EPM2A, ERCC4, ERCC6L, ESPL1,
EWSR1, EXOSC2, FAM182B, FAM3A, FANCA, FBXO24, FGF22, FIRRM, FKBPL, FNDC11, FOXM1, FOXN2, FRMD1, FRMD8, FSHR, FSTL4, FTL, GABRR2, GFER, GMPPB, GNAT3, GNRH2, GP6, GRTP1, GTSE1,
GUCA1B, H3C8, H4C6, HABP4, HDGFL3, HGH1, HIRIP3, HJURP, HMGB3P1, HMMR, HNRNPDL, HOXB8, HROB, HTR1A, HTR1D, HTR4, IDI2-AS1, INCENP, INO80D, INSL6, IRGC, ITPK1, JPH3, JPT2, KANK3,
KCNIP2, KCNK7, KDM4D, KIF15, KIF20B, KIF2C, KIF4A, KIFC1, KIR3DX1, KLK15, KNOP1, KNTC1, KRT31, KRT33A, KRT33B, KRT35, KRT38, KRT8P12, KRT9, LBR, LDB3, LENEP, LGALSL, LILRA6, LILRB3,
LOC100287483, LOC81691, LRRC75B, MAP3K10, MAP7D3, MAPKAPK5, MBTPS2, MDC1, MELK, MIIP, MKI67, MPL, MRPL28, MTHFR, MYO3A, NAGLU, NCAPG, NCAPH, NCAPH2, NEK2, NLE1, NLRX1, NME1, NOCT, NPAP1,
NRF1, NSD2, NSUN7, NUDT7, NUP214, OAZ3, OBSCN, OCLM, OPN1SW, OPRL1, OR10C1, OR7A17, OSGIN2, OTUD7B, PALB2, PBOV1, PBRM1, PCNA, PDS5A, PKMYT1, PLEKHA8P1, PLK4, POLE, POPDC2, POU3F1,
PPP2R3B, PRAMEF10, PRAMEF11, PRKAR2A, PRM1, PRR34, PSG1, PSMC3IP, PSMD4, PYCR3, RAB2A, RAD51, RAD54L, RAI1, RBFA, RBL1, RBM12B-AS1, RDH8, RECQL4, REST, RIBC2, RIN3, RMI1, RMND5B, RPL7,
RRP7A, RRS1, RSU1, RUNX2, SCNN1G, SEC14L3, SETD2, SGF29, SHH, SIRPB1, SLC16A8, SLC25A23, SMC4, SNAPC5, SOX14, SPG21, SPIDR, SSTR1, ST8SIA2, STAG1, STK3, STUB1, SUV39H1, TAB1, TAF4,
TBL1Y, TBL3, TBX4, TCOF1, TEDAR, TEDC2, THOC5, TIMELESS, TLR6, TMEM186, TNFRSF8, TNP2, TOP2A, TOP3A, TPSG1, TPX2, TRAF2, TRAIP, TRHR, TRMO, TROAP, TRPM2, TSR3, TSSK1B, TSSK2,
TTK, TUB, TULP2, UBE2C, UCP3, UGDH, UGGT1, ULK4, VPS28, VWA7, WDR62, WNT3, WRAP53, YWHAH-AS1, ZC3H7B, ZFP64, ZIC4, ZNF174, ZNF197, ZNF280B, ZNF41, ZNF839, ZNRF4, ZP2, ZSWIM1

Gene set: MAPKAPK5 knockdown 96h A549
